Organism: Homo sapiens
Source: Enrichr library LINCS L1000 Chem Pert
Set type: genes differentially expressed after treatment with a drug or compound
Resource: https://clue.io/

Up-regulated or higher (200):
HCG4B CAV1 DNASE1L2 EIF4E2 ZNF83 ADAP1 CHMP4A INHBE EGFR ABCA5 ANXA11 DNAI2 HNF4G LOXL1 MBNL2 TGFBR1 APOE ATP6V0B CDH16 DYRK2 OSGIN1 ZNF287 ADCYAP1 CFLAR CCNF
LMO4 GAS2 FAM90A1 CCHCR1 SLC25A46 SYK FMO3 NOP14-AS1 IL21R LOC440792 EIF6 DLEC1 RPS6KA1 AURKA HNRNPH3 HLTF OPCML AFF1 CREB3L1 C2orf68 MPC2 CD84 HEBP1 ALOX5AP CCL25
ENC1 KCNH6 ATXN10 CNPPD1 PBX1 APOB AKT3 ALG12 CPNE3 ARL4A UBQLN2 BHLHE40 CGGBP1 EIF4EBP2 CAPZA2 CHMP6 DYNC1LI1 HAB1 CDK13 OXSR1 FBXO24 SYDE1 AIRIM CALD1 ATF1
STXBP1 AZGP1P1 ARID4B DAG1 ARHGEF6 EDEM3 ASCL3 ATP6V0E1 NTRK2 GYS1 PTK2B CAMK2G NSUN5 DGAT1 CAV2 LOC440434 OLFML2B IL16 HADHA RAB11B ELAVL2 MYO1F STK39 GDF10 FASTKD2
KAZALD1 HLF GP2 FOXJ3 DGCR6L GNL3L KBTBD2 P4HTM UBE2C HDAC6 ORC1 ZNF821 DIPK2B ARHGAP28 CASC3 ALDH1L1 DPM2 ATP5PO RASGRF1 FBXL6 ARTN OR2B2 ARHGAP25 NXT1 ARHGEF3
HCCS CYLD SND1-IT1 CFH ASB4 ATP2B1 CALU AGO2 CLCN4 DDIT4 STOML2 ALDH3A1 FBLN1 CA4 AP1M2 MTERF3 BBS10 CLDND1 TMEM59L JPT2 MAPRE3 FOXC2 ASMTL ATPAF2 CTF1
CACNB2 AMACR ASB1 GOLGA2 XYLB ZNF813 PSMD2 AP2S1 C6orf62 TRIM13 ESR1 ADAMTS7 ENTPD4 POLB CAMSAP2 CCDC177 DLGAP4 AHR ABLIM1 DCTD ARPC2 KCNK5 DHRS7 CCR9 ATP2B2
NUP214 FOXL1 DDB2 LAMB1 RAB3GAP2 CEP83 H2BC8 ATP2A3 PLPBP GSTA3 ASXL2 NSUN5P1 CRLF3 IMP4 ARG2 DNASE1L1 STAT3 NR1H2 ATG9A GLP1R DDX31 SOX4 CCDC106 NCOA3 AKAP9

Down-regulated or lower (161):
ACSL5, ADCY2, ADSL, AKTIP, ALB, ALDH18A1, ALDH3A2, ALDH6A1, ALDH7A1, AMOT, ANK3, AP3D1, AP3S2, APBA3, APC2, ARHGAP1, ARHGAP33, ARMC9, ASB1, ASPH, ATP6V1D, ATP8A1, ATP8B2, B9D1, BAIAP3,
BCL7B, BCLAF1, BEND5, BRF2, CACNB1, CAMSAP1, CAND1, CAND2, CAPNS1, CAPRIN1, CCNC, CCNP, CCR1, CD36, CEND1, CENPQ, CHML, CHRDL1, CHRNA4, CHRNG, CIAPIN1, CIZ1, CLPX, CLTA, COX7C,
CPA2, CR2, CRYBB1, CSF1, CTAG2, CTDP1, CTDSP1, CUL9, CYP2A6, DAAM2, DAPK1, DAXX, DBH, DDR1, DEFB1, DKFZP434A062, DLGAP1, DNPH1, DPY19L2P2, EBNA1BP2, ECPAS, EGOT, EID1, EIF3M, ELK1,
EML3, ENTPD7, EPS8L2, ERAL1, FERMT2, FEZ2, GABRR2, GFI1B, GJA5, GLP1R, GNB1, GNB5, GNL3L, GPER1, GUCY1A2, H4C4, HBB, HMGCS1, IDH3G, IFRD1, IGFALS, INKA2, INTS15, KHDRBS3, KIAA0319L,
KIFBP, KLK13, KNOP1, KRT14, L1CAM, LHFPL6, LMX1B, LRFN4, LRP3, MCUR1, MFNG, MSH6, MYO10, N4BP2L2-IT2, NAXD, NET1, NOTCH1, NOX1, NPEPL1, NPR2, NQO2, NR2E3, NRIP2, NRIP3, NUCB1,
NUP62, PIGB, PIGF, PLA2G15, PPARG, PRR5, PRY, PSMB1, PTBP2, PTPN13, PXN, PYCR1, PYY, RECK, REEP4, RENBP, RPAP1, SHTN1, SPATA6L, SPDL1, STAMBP, STAT5B, TANC2, TEAD3, THAP11,
TMEM109, TMEM8B, TXLNA, WDR83OS, XBP1, ZDHHC6, ZNF592, ZNF783, ZNF79, ZNHIT2, ZNHIT6

Set: CPC004 HA1E 24H-mitomycin c-10.0
